ciclopirox-3317
Homo sapiens, Harmonizome dataset CMAP Signatures of Differentially Expressed Genes for Small Molecules

Set type: small molecule perturbation
Association: gene-small molecule associations by differential expression of gene following small molecule perturbation
Measurement: gene expression by microarray

Increased expression (99):
ADM ALDOC ANGPTL4 ANKZF1 ATF3 B3GNT4 BHLHE40 BHLHE41 BIRC3 BLNK BNIP3 BNIP3L BTG2 CCNG2 CDKN1A CEL CHAC1 COA1 DAPK2 DDIT4 DPYSL4 DTNA EFEMP2 EFNA3 EGFR
EGLN1 ENO2 ERO1A FAM162A FAS FCMR FOS FOSL1 GADD45A GBE1 GPR87 HEY1 HILPDA HK2 IGFBP3 INHBE INKA2 INSIG2 KDM3A LIF LY6D MAFF MAPK7 MDM2 MR1
MST1 MT1E MT1F MT1G MT1H MT1HL1 MT1X MT2A MXI1 N4BP3 NDRG1 NUPR1 ORAI3 P4HA1 P4HA2 PDK1 PFKFB3 PFKFB4 PGM1 PIK3IP1 PLAGL1 PLK3 PLOD2 PMAIP1 PNRC1
PPFIA4 PPP2R5B PRODH PVT1 RAB6B RGS20 RNF19B RRAGD SCNN1B SERPINF1 SESN1 SFXN3 SH3BP2 SLC2A1 SLC7A11 SOX9 SPAG4 STC1 TMEM45A TNFAIP8 VEGFA VLDLR WSB1 ZNF395

Decreased expression (99):
A4GALT ACSL4 ACTL8 ARHGAP11A ARL4A ARMCX1 ASPM ATG16L1 AURKA AURKB BORA BRINP3 BUB1B C2CD2 CALML5 CCNB1 CDC20 CDC25B CDCA3 CDCA8 CENPA CENPE CENPF CERS4 CIC
CKS2 DEPDC1 DHX8 DLGAP5 ECHDC3 EFHD2 EPHA4 ERCC6L FAM111A FER GMPR GNG7 H1-0 H2AC6 H2AJ H4C3 HJURP HMMR HSPA1A HSPA1L HSPA2 HTR1E IRX5 KIF11 KIF14
KIF18A KIF18B KIF20A KIF23 KIF4A LIG4 LRRC20 MACF1 MED9 METTL16 MKI67 MUM1 NCAPH NDC80 NUSAP1 ODAD2 PARPBP PDP1 PIMREG PLEKHA6 PLK1 PRC1 PSRC1 RACGAP1 RHPN1-AS1
RIBC2 RNF121 RNF43 RRS1 SAYSD1 SCN1B SEMA4C SEMA4D SGCG SGK1 SLC26A2 SLC38A12 SLC47A1 SLC4A1AP SLC4A8 SLC9A1 TOP2A TPX2 TRAPPC14 TROAP TRPV1 UBE2C ZNF134 ZNF165
